# Airway Experimental Allergic Disease GSE148590 1

Organism: Mus musculus
Source: Enrichr library RNAseq Automatic GEO Signatures Mouse
Set type: genes differentially expressed between conditions of a GEO RNA-seq study

Up-regulated or higher (250):
Abcg2, Abi2, Acer3, Aco2, Acp5, Acvrl1, Adam8, Adi1, Ahcyl1, Ahcyl2, Ak2, Aldh1b1, Alg2, Alox12e, Ankrd40, Anpep, Anxa3, Anxa4, Anxa6, Ap3s1, Arap1, Arhgap10, Arhgap6, Asb18, Ass1,
Atf3, Atp5f1e, Atp5if1, Atp6v0c, Atp6v1a, Atp6v1b2, B2m, Baiap2, Basp1, Batf2, Batf3, Bcap31, Bcat2, Bin1, Blnk, Ca13, Calu, Cblb, Ccl9, Ccnd1, Cd200, Cd300a, Cd52, Cd63, Cds1,
Cerk, Clec10a, Clint1, Cops9, Cox4i1, Cox6c, Cpeb1, Creld1, Ctsb, Ctsl, Ctss, Ctsz, Cttn, Cxcl16, Cyba, Cyp2a4, Cyth4, Daglb, Dhdh, Dpp7, Edem2, Eif4e3, Endod1, Entpd4, Entpd4b,
Epas1, Ero1b, Fabp4, Fabp5, Fam20c, Fblim1, Fgd6, Flvcr1, Fndc10, Frmd4b, Gabarapl1, Galnt7, Gas7, Gla, Gm15280, Gng12, Got1, Gprc5b, Gpt2, H1f2, H2-D1, H2-K1, H2-M2, H2-T22, H2-T23,
H2-T24, H2bc4, H2bc6, Hibadh, Homer3, Ifngr2, Igf2r, Ighv9-3, Ikbke, Il11ra1, Insl6, Itm2c, Itsn1, Ivd, Jdp2, Kif1a, Klc4, Klf9, Knop1, Ksr2, Lamp2, Lbh, Lgals3, Lgmn, Lhfpl2,
Limk1, Litaf, Lpar1, Lpxn, Lrp11, Lrpap1, Lrrc25, Lrrc27, Lrrc8b, Ly86, Man1a, Marcks, Matk, Mcfd2, Mdga1, Met, Mfge8, Mfhas1, Micos13, Mindy1, Mmp14, Mmp19, Mmp9, Psap, Myo5a,
Naglu, Naip1, Ndufa1, Ndufa13, Npc2, Nrp2, Nucb1, Oat, Oxct1, P2rx4, Palld, Papss2, Pdp1, Pebp1, Pfkl, Pgap2, Pgk1, Pgm2, Pkdcc, Pkp2, Pla2g7, Plekho1, Plpp3, Prkcd, Prkcsh,
Procr, Ptafr, Ptgs1, Ptk2, Rab38, Rasa4, Rassf8, Rcn1, Rdh13, Retnla, Retsat, Rgl1, Rilpl2, Ripk3, Rnase2b, Rnf128, Rnf149, RP24-560O24.2, Rtf2, Rtn4, S100a9, Sash1, Scamp1, Scamp5, Cd36,
Scly, Sema4b, Sestd1, Sgms1, Sh3kbp1, Slamf7, Slc31a1, Slc31a2, Slc36a2, Slc37a2, Slc41a2, Slc45a4, Slc6a8, Slc7a11, Smap2, Speg, Src, Srgn, St6galnac4, St6galnac6, St8sia4, Steap3, Stra6l, Stxbp3, Tbc1d1,
Tbxas1, Tent5c, Tex264, Tfrc, Tgm2, Thrb, Timm8b, Tmc6, Tmem35b, Tpcn2, Tpp1, Trem2, Treml6, Unc93b1, Uqcr10, Uqcr11, Uqcrq, Vat1, Vcam1, Vcl, Wfs1, Wsb2, Zfp362, Zfp532, Zranb3

Down-regulated or lower (250):
4930503L19Rik, Acvr1b, Adam22, Adarb1, AIM1, Akna, Alox5, Alox5ap, Ampd3, Ankrd44, Ap1s2, Apcdd1, Arhgap11a, Arhgdib, Arhgef39, Aspm, Atp8b4, Atxn7l1, Baz1a, BC005561, Bend6, Bmx, Brca2, C2cd3, C2cd5,
Camk1, Carhsp1, Casc3, Cchcr1, Cd101, Cdc25b, Cdon, Cenpf, Cep295, Chd5, Clec4e, Clmn, Cntln, Cntrl, Coro1a, Coro6, Coxfa4, Creb1, Cttnbp2nl, Cyrib, Dapp1, Ddx46, Def6, Dgat2, Diaph2,
Dipk2a, Dmd, Dmxl2, Dna2, Dnah11, Dnph1, Dock11, Dock4, Dok3, Dst, Dtna, Dusp16, Elmo1, Elovl6, Emsy, Enc1, Ep300, Epb41l2, Espl1, Fam217b, Fam234b, Fancd2, Fer, Fgr, Flna,
Foxm1, Fryl, Fxyd5, Gabbr1, Gad1-ps, Gal, Galnt3, Gm15931, Gmip, Golm1, Gpat3, Gpr141, Gpr155, Gpr34, Grap2, Gvin3, Hck, Hibch, Hivep3, Hjurp, Hmgb2, Hps4, Htr2c, I830077J02Rik, Icosl,
Id1, Ino80d, Ints6l, Iqgap3, Itga4, Kazald1, Kcne3, Kif11, Kif15, Kif20b, Kifc3, Klhl2, Kmt2c, Kmt2b, Krt80, L1cam, Lmnb1, Lmtk2, Lonrf3, Lrp4, Lrp8, Lrrfip1, Lsr, Luzp1, Lypd6b,
Lyrm4, Lzts3, Mamdc2, Map3k5, Mapkbp1, Matn2, Lpcat4, Mcam, Mctp2, Mdc1, Me2, Mgst3, Atr, Mtmr6, Mxd3, Myadm, Nanos1, Nap1l1, Nav2, Ncapd3, Ncapg2, Ncoa1, Nfam1, Nid2, Nlrp3,
Nptxr, Nrm, Nt5e, Ogfrl1, P2ry2, Pde7a, Phgdh, Phlda1, Pid1, Pik3r1, Pilra, Pira2, Pkp4, Plcg2, Plscr1, Pole, Ppp1r3d, Ppp1r9a, Prag1, Prkab2, Prom1, Cap1, Psip1, Ptpn6, Pwwp3b,
Qsox1, Qsox2, Rab11fip1, Rab27a, Raf1, Rbl1, Rgs14, Rgs19, Rhof, Rmc1, Rnd3, Rnf157, Rps6ka1, Rxra, Sack1f, Sbk1, Sdk1, Sec14l2, Sema6d, Setd1b, Sfxn3, Sh3bgrl2, Sh3bp5, Sh3tc1, Shisa7,
Siglece, Slc38a2, Slc71a2, Slc9a7, Slc9a9, Snrk, Spn, Ssh2, Stk17b, Stk35, Stk40, Synj1, Syp, Tafa3, Tbc1d31, Tbc1d4, Tbc1d9, Tc2n, Tgfb2, Thbs3, Tlr5, Tmpo, Tnfaip2, Tnfrsf21, Topbp1,
Tppp, Tppp3, Trem1, Trem3, Treml4, Trim16, Trim47, Trp53i13, Trpm7, Tut7, Ubr5, Uck2, Ugt1a7c, Usf3, Usp2, Usp49, Vasp, Vipr1, Vrk1, Vstm2a, Wdfy3, Wdfy4, Zfhx2, Zfp398, Znrf1

Study: GSE148590
